# IRF7

Organism: Homo sapiens
Source: Harmonizome dataset CM4AI KOLF21J CRISPRi Gene Perturbation Atlas
Set type: gene perturbation
Association: gene-gene perturbation associations by differential expression of gene A following perturbation of gene B
Measurement: gene expression by RNA-seq

interferon regulatory factor 7. IRF7 encodes interferon regulatory factor 7, a member of the interferon regulatory transcription factor (IRF) family. IRF7 has been shown to play a role in the transcriptional activation of virus-inducible cellular genes, including interferon beta chain genes. Inducible expression of IRF7 is largely restricted to lymphoid tissue. Multiple IRF7 transcript variants have been identified, although the functional consequences of these have not yet been established. [provided by RefSeq, Jul 2008] (NCBI Entrez Gene Database, 3665)

Increased expression (196):
LIPJ, BCS1L, GJA10, MUC5B, APOA2, XCL1, OLFM4, TUBB8, TLX2, SSTR5, UPB1, C5orf63, P2RY8, NTRK1, COL4A2, ABCC9, FGF21, SLC5A9, SLC26A1, IL22RA1, SPINK4, ADAD2, CA6, ARSF, PRDM12,
MRC1, ETV2, RXRG, IL23R, TPRX1, FAM81B, CTAG2, GRM4, MPO, KRT77, SP7, OTUD6A, TRAT1, BAAT, FSCN2, DCP1B, CRX, SOWAHB, WNT8B, FXYD3, CD300LG, C3orf85, MEIOSIN, H2AC1, DIPK1C,
MINAR2, LORICRIN, DERPC, CCDC9B, VSIR, GBP2, STPG3, SERTM2, PNMA6F, TBC1D3I, EXOC1L, DPEP2NB, LRRC8C-DT, CIMAP1C, TMA7B, SMIM43, SMIM35, LTB4R2, CD300LF, DNAAF1, RGS21, PTPRN2, TFEC, CYP3A4, GOLGA6L4,
LOC107986837, CCR6, TRIM63, PCDHB14, UTS2, C7, IQCF3, SMPX, FCMR, LY6H, LY6K, ABCA8, SLC22A8, NDP, ZG16B, FOXD1, GLOD5, RANBP3L, C22orf42, ISL1, GRIN3B, EGR2, C20orf144, ZNF843, TBX1,
PRR35, MAB21L3, IL36R, MAP3K19, SLC7A9, LAIR1, SPINK9, BHMT, CYP4F22, SPATA3, CDH10, PAGE4, TPPP3, INSM1, MEPE, PCNT, FKBP1C, SMPD2, SYT5, SLC18A1, GOLGA8K, GOLGA8R, RIIAD1, OTP, PLA2G2A,
CTSW, AKR7A3, CD28, SSX2IP, CLEC1A, LEUTX, ZNF383, FAIM2, PLA2G2C, MZB1, CTAGE4, PITX3, GABPB2, DDX4, LIMS3, RAPGEF4, KIF4B, ELANE, KRT15, CPO, CYP20A1, OR14A16, CD80, TCN1, MMP19,
TNS2, TAS2R46, TEX35, TMPRSS13, FOXP3, PIK3R6, PHOSPHO1, HCRT, HBE1, CRYBB2, RETNLB, ANKRD30BL, MR1, CSTA, FATE1, PPP1R3G, ZNF132, APOD, CERKL, SCAF11, TSPAN14, FZD9, XKRX, XK, TMEM117,
BMERB1, AMER3, RNF213, MYL12A, RTN1, ZER1, PWWP3A, SFT2D1, CES2, SYMPK, NCLN, CDC42EP4, PTGFRN, ZBTB32, COMMD10, KSR2, POMZP3, GEMIN7, REEP2, MARCKS, CENPX

Decreased expression (92):
- DGKI (diacylglycerol kinase iota)
- PDZD7 (PDZ domain containing 7)
- ECEL1 (endothelin converting enzyme like 1)
- CARD10 (caspase recruitment domain family member 10)
- G0S2 (G0/G1 switch 2)
- ZSCAN2 (zinc finger and SCAN domain containing 2)
- APP (amyloid beta precursor protein)
- PANX2 (pannexin 2)
- TAB1 (TGF-beta activated kinase 1 (MAP3K7) binding protein 1)
- EXOSC9 (exosome component 9)
- TSHR (thyroid stimulating hormone receptor)
- CAND2 (cullin associated and neddylation dissociated 2 (putative))
- KRTAP13-4 (keratin associated protein 13-4)
- CMTR1 (cap methyltransferase 1)
- POLK (DNA polymerase kappa)
- TMEM81 (transmembrane protein 81)
- PGM2 (phosphoglucomutase 2)
- ANKRD7 (ankyrin repeat domain 7)
- PLA2G15 (phospholipase A2 group XV)
- RABEP2 (rabaptin, RAB GTPase binding effector protein 2)
- CGNL1 (cingulin like 1)
- TMEM69 (transmembrane protein 69)
- FKBP11 (FKBP prolyl isomerase 11)
- MUCL3 (mucin like 3)
- GUCY1B1 (guanylate cyclase 1 soluble subunit beta 1)
- COL6A1 (collagen type VI alpha 1 chain)
- SLC37A1 (solute carrier family 37 member 1)
- ZNF221 (zinc finger protein 221)
- TTC17 (tetratricopeptide repeat domain 17)
- UBE2J2 (ubiquitin conjugating enzyme E2 J2)
- GNL1 (G protein nucleolar 1)
- XG (Xg glycoprotein (Xg blood group))
- ZDHHC9 (zDHHC palmitoyltransferase 9)
- TRMT112 (tRNA methyltransferase activator subunit 11-2)
- CHD8 (chromodomain helicase DNA binding protein 8)
- KLRF1 (killer cell lectin like receptor F1)
- MATCAP2 (microtubule associated tyrosine carboxypeptidase 2)
- SCN10A (sodium voltage-gated channel alpha subunit 10)
- NOTCH2NLB (notch 2 N-terminal like B)
- C7orf57 (chromosome 7 open reading frame 57)
- FBLN7 (fibulin 7)
- SHC4 (SHC adaptor protein 4)
- SMIM38 (small integral membrane protein 38)
- C11orf86 (chromosome 11 open reading frame 86)
- KLHL35 (kelch like family member 35)
- XKR3 (XK related 3)
- REP15 (RAB15 effector protein)
- PLAAT4 (phospholipase A and acyltransferase 4)
- KCNJ9 (potassium inwardly rectifying channel subfamily J member 9)
- S100A14 (S100 calcium binding protein A14)
- HSPB9 (heat shock protein family B (small) member 9)
- COL17A1 (collagen type XVII alpha 1 chain)
- SAMD7 (sterile alpha motif domain containing 7)
- TDRD10 (tudor domain containing 10)
- TMEM31 (transmembrane protein 31)
- GPRC5A (G protein-coupled receptor class C group 5 member A)
- TCAP (titin-cap)
- SF1 (splicing factor 1)
- KLF1 (KLF transcription factor 1)
- VPREB3 (V-set pre-B cell surrogate light chain 3)
- ADGRA2 (adhesion G protein-coupled receptor A2)
- FMN1 (formin 1)
- PRKAB2 (protein kinase AMP-activated non-catalytic subunit beta 2)
- ATP1A3 (ATPase Na+/K+ transporting subunit alpha 3)
- TTYH2 (tweety family member 2)
- HMGN1 (high mobility group nucleosome binding domain 1)
- CCK (cholecystokinin)
- ANKFN1 (ankyrin repeat and fibronectin type III domain containing 1)
- STARD5 (StAR related lipid transfer domain containing 5)
- B3GNT9 (UDP-GlcNAc:betaGal beta-1,3-N-acetylglucosaminyltransferase 9)
- SLC4A7 (solute carrier family 4 member 7)
- DDHD1 (DDHD domain containing 1)
- GAS2L3 (growth arrest specific 2 like 3)
- IP6K2 (inositol hexakisphosphate kinase 2)
- SGK3 (serum/glucocorticoid regulated kinase family member 3)
- ZNF675 (zinc finger protein 675)
- BBS12 (Bardet-Biedl syndrome 12)
- UBE2L3 (ubiquitin conjugating enzyme E2 L3)
- ARF5 (ARF GTPase 5)
- ASAP2 (ArfGAP with SH3 domain, ankyrin repeat and PH domain 2)
- OGFOD2 (2-oxoglutarate and iron dependent oxygenase domain containing 2)
- PKLR (pyruvate kinase L/R)
- TLR3 (toll like receptor 3)
- SPON1 (spondin 1)
- DNAJC28 (DnaJ heat shock protein family (Hsp40) member C28)
- REPS1 (RALBP1 associated Eps domain containing 1)
- FASTK (Fas activated serine/threonine kinase)
- SERPINI2 (serpin family I member 2)
- TYW2 (tRNA wybutosine-synthesizing protein 2)
- PCSK7 (proprotein convertase subtilisin/kexin type 7)
- CDC42SE1 (CDC42 small effector 1)
- C1GALT1 (core 1 synthase, glycoprotein-N-acetylgalactosamine 3-beta-galactosyltransferase 1)
